Organism: Mus musculus
Source: Enrichr library RummaGEO DrugPerturbations 2025
Set type: genes differentially expressed after treatment with a drug or compound
Resource: https://rummageo.com/

Up-regulated or higher (9):
Ppp1r9a, Pcdh8, Igfbp3, Slc12a2, Depdc1a, Tfrc, Jchain, Col3a1, CCL21

Gene list: GSE234566 0 V 1 CYSTINE MOUSE
Study: GSE234566
